Organism: Homo sapiens
Source: Enrichr library LINCS L1000 Chem Pert Consensus Sigs
Set type: genes differentially expressed after treatment with a drug or compound
Resource: https://maayanlab.cloud/sigcom-lincs/#/Download

Up-regulated or higher (247):
STAB1, NRIP3, PLPP2, PLXNC1, GIMAP6, SERPINB9, LXN, POSTN, IFI6, COL3A1, TMEM158, BEX1, MRPS12, KDR, PUF60, NEDD9, CHAC1, PDGFD, SLC33A1, CPM, EXT1, MAGT1, FAM13A, SORBS2, ATP10D,
ITGA8, TMEM14B, CD48, NDN, YME1L1, TSC22D3, HNRNPH2, CLEC7A, MAD2L1, PLPPR4, KRT10, PTX3, REG1A, P4HTM, EYA2, RGS4, EMX2, ATF3, WFDC2, RNASE1, MMP7, CTSK, PCDH17, ALDH2, TLR4,
UBE2S, PROM1, WBP2, MAGEH1, COMMD8, PTP4A3, REG1B, MMP1, HOXB7, IARS2, FADS2, LY96, RIT1, FIS1, LGMN, LYPLA1, TFEC, NAPA, KDM5D, ITGA4, TXNDC15, GABRP, AGTR1, TAGLN, SRGN,
PTN, TBX2, PELI1, NNMT, PCGF2, DDX3Y, ADI1, MRPS2, BCHE, SLC38A6, HCLS1, ELOVL5, SP2, MCF2L, CLCA4, CRHBP, PLAC8, VTCN1, IFT27, CLDN7, GUCY1A1, ARMCX6, FEM1C, FAM174B, GEM,
YTHDF1, NID2, UCHL1, SCN3A, PACSIN2, COL4A3, CCNB1, KIF1A, TIE1, TDO2, NPY1R, TSPAN6, AR, OXR1, SIDT1, ADGRL4, ENO2, GPER1, GUCY1B1, GJA1, UPP1, NOTCH3, JMJD6, CAMK1, SGMS1,
KCNN2, GRK3, CDH6, PHACTR1, S100A2, RETREG3, HIBCH, SPINK2, TCEAL9, NDFIP1, TCIM, GIMAP4, CASP2, FLG, USP18, PELO, MUC16, ARMCX1, DNASE2, FGL2, LDB2, CHL1, MLPH, FPR3, EFHC2,
SPART, MCOLN1, UGCG, RGS16, NCKAP1L, SWAP70, COXFA4L2, OGFRL1, HPGD, IGFBP4, APOC1, SEC24D, ALCAM, DGKZ, SLC4A4, LSP1, KRT13, PRR7, CD300A, EMP1, RBM3, ADGRF5, PLA1A, PSMD3, NECTIN2,
HLA-DRB1, TACC1, ICAM2, NRP1, EFNB2, EIF1AY, PLAT, GULP1, PDLIM5, MUC5B, TACSTD2, SPON2, ARMCX3, FAM149A, RPS4Y1, CCDC88A, MB, MEOX2, MYBPC1, COG7, ADGRG2, PIK3R1, DPYD, PFN2, SDC1,
AQP9, G6PD, SEMA4C, PTGER4, CCN3, SMURF2, PAEP, EDNRB, TFPI, TSPAN12, WASL, LUM, PLAGL1, HMG20B, SYNE1, TMEM176B, LYN, SHMT2, UQCRFS1, CASD1, MOXD1, MERTK, ACAT2, JCHAIN, CLASRP,
DNAJC7, ZBTB20, LPAR6, NPTX2, BCL2, CTNND1, UBE2M, FOSL2, ATP6V0E2, USP9Y, HTR2B, ASNS, BMP7, ASPN, TSPYL5, DNAJB6, EPHX3, SLC47A1, TRAPPC3, MREG, KCNE4, ACP5

Down-regulated or lower (248):
CDCA4, COL17A1, BCAR3, ADCY1, CTPS1, SOD2, SLC24A3, LEF1, APOB, SORL1, MCM6, FST, DSG2, MPO, DUSP6, FABP1, FBN1, TSPAN7, MAMLD1, SLC27A2, LIMK2, TGFA, GAS6, SLPI, CPE,
DKK1, RUNX1, HDC, GSN, TYMS, WWTR1, DIRAS3, FERMT1, LYZ, SLC37A4, CA2, THBS4, MYH10, KCNJ15, PTHLH, TF, PAX6, CES2, ERAP2, GPC3, LGALS4, SCGB2A2, MRC2, MXRA7, AGT,
DYNLT3, DKK3, TMEM230, SULT1C2, SFRP1, PLLP, RCL1, DDX21, STK39, SDC4, AK4, PRSS3, IL17RB, BMP2, NPTX1, AHSG, INAVA, AFP, F3, DAXX, DNM1L, IGLL1, LAMB1, PLEKHJ1, PI3,
ADIRF, DDAH1, COBL, VNN1, DRAM1, LAMA3, TNNT1, ARHGAP25, PTPRZ1, DTX4, MATN2, ANXA3, CARD10, HMGA2, MAP4K4, WNT5A, PPA1, PKP2, TFF1, IGSF3, VWF, SERPINE2, FGFBP1, VSNL1, ID2,
HMGCS2, ABAT, SMC1A, ERVMER34-1, DLX2, ABCC1, GSTM3, STAR, PDZK1IP1, SLC20A1, CLC, KIF14, PDCD4, SAMD4A, AKAP12, CYP1A1, APOA1, ID1, PLSCR3, FERMT2, AQP1, S100A9, RHOD, MYH11, PDZD2,
AKR1C1, TM4SF1, SLC38A1, AKR1C2, FEZ1, NELL2, CDA, KLK10, CARMIL1, AUTS2, DPYSL3, ANXA4, ZFP36L2, MAOB, MAF, CTSV, PEG3, ORM1, HNRNPA3, ABLIM1, TNFAIP3, ZNF281, SLC1A3, LAMC2, STOM,
CAV1, F5, SNCA, FOLR1, LCN2, DLK1, ACOT9, ALB, ADD3, SERBP1, GBP2, GAB2, AOC3, IGF2BP3, SLC6A14, CCL5, GATA6, SERPINA1, HSD17B2, TARBP1, IL1RAP, SLC6A15, PAK1, DNAJA3, GOLGA8A,
MN1, RBM34, RNF128, LTBP2, CFD, IFITM1, LAP3, PUS7, ETHE1, PDGFC, CCL20, CGA, HOMER1, ADCY9, WFDC1, ADO, SERPINA3, C3, EFNA1, ZBED2, S100P, SOX9, MYRF, IL7R, ANPEP,
KIF1C, C7, CLIC3, TGFBR3, PTGIS, MAGEA1, FGFR4, NOP56, MAGEA3, PHLDA1, LRP4, CCNG1, SLC39A14, FGFR3, PRNP, CKB, SNX5, TSPAN8, CAMK2N1, PCNA, CST3, UBL4A, APOA2, CEACAM6, LAMP3,
PLCB4, GMDS, SERPINA5, SLC25A15, FZD5, VIL1, CAV2, ITGA6, IFRD2, AKR1C3, AREG, SCML1, XK, EIF5B, CHD7, MAGEA6, ISG15, HTRA1, CLNS1A, MMD, RBP4, ALDH1A3, CRKL

Gene set: Benzene
